CPC005 A549 6H-ethotoin-10.0
Homo sapiens, Enrichr library LINCS L1000 Chem Pert

Set type: genes differentially expressed after treatment with a drug or compound
Resource: https://clue.io/

Up-regulated or higher (56):
- MLLT10 (MLLT10 histone lysine methyltransferase DOT1L cofactor)
- NEU2 (neuraminidase 2)
- KRT5 (keratin 5)
- DNAJC6 (DnaJ heat shock protein family (Hsp40) member C6)
- IGLV6-57 (immunoglobulin lambda variable 6-57)
- TRAPPC3 (trafficking protein particle complex subunit 3)
- NOX4 (NADPH oxidase 4)
- HLA-DRA (major histocompatibility complex, class II, DR alpha)
- NPRL3 (NPR3 like, GATOR1 complex subunit)
- BCR (BCR activator of RhoGEF and GTPase)
- APMAP (adipocyte plasma membrane associated protein)
- ZNF821 (zinc finger protein 821)
- COCH (cochlin)
- ZNF83 (zinc finger protein 83)
- DDX27 (DEAD-box helicase 27)
- KDM6A (lysine demethylase 6A)
- INF2 (inverted formin 2)
- ACSL5 (acyl-CoA synthetase long chain family member 5)
- CXCR5 (C-X-C motif chemokine receptor 5)
- DHRS9 (dehydrogenase/reductase 9)
- ADRB3 (adrenoceptor beta 3)
- RTN3 (reticulon 3)
- TMEM230 (transmembrane protein 230)
- IFRD1 (interferon related developmental regulator 1)
- EMILIN1 (elastin microfibril interfacer 1)
- AP1S1 (adaptor related protein complex 1 subunit sigma 1)
- ARL6IP4 (ARF like GTPase 6 interacting protein 4)
- ALG12 (ALG12 alpha-1,6-mannosyltransferase)
- FMO5 (flavin containing dimethylaniline monoxygenase 5)
- NPM1 (nucleophosmin 1)
- IRS4 (insulin receptor substrate 4)
- GABRP (gamma-aminobutyric acid type A receptor subunit pi)
- ULK2 (unc-51 like autophagy activating kinase 2)
- CUL9 (cullin 9)
- AAGAB (alpha and gamma adaptin binding protein)
- MAGI1 (membrane associated guanylate kinase, WW and PDZ domain containing 1)
- FBXO7 (F-box protein 7)
- KCNK10 (potassium two pore domain channel subfamily K member 10)
- CDC14B (cell division cycle 14B)
- HUNK (hormonally up-regulated Neu-associated kinase)
- FAM120A (family with sequence similarity 120 member A)
- APOOL (apolipoprotein O like)
- AHCYL2 (adenosylhomocysteinase like 2)
- LAMA4 (laminin subunit alpha 4)
- CYP1A2 (cytochrome P450 family 1 subfamily A member 2)
- LOX (lysyl oxidase)
- JAG1 (jagged canonical Notch ligand 1)
- CAPRIN1 (cell cycle associated protein 1)
- NAV2 (neuron navigator 2)
- CALU (calumenin)
- ING1 (inhibitor of growth family member 1)
- GPRASP3 (G protein-coupled receptor associated sorting protein family member 3)
- KLHL26 (kelch like family member 26)
- CBLB (Cbl proto-oncogene B)
- PTPRJ (protein tyrosine phosphatase receptor type J)
- KAZN (kazrin, periplakin interacting protein)

Down-regulated or lower (54):
- ICAM1 (intercellular adhesion molecule 1)
- HEBP1 (heme binding protein 1)
- ELAVL1 (ELAV like RNA binding protein 1)
- ZSCAN12 (zinc finger and SCAN domain containing 12)
- ZSCAN16 (zinc finger and SCAN domain containing 16)
- MELK (maternal embryonic leucine zipper kinase)
- JPT2 (Jupiter microtubule associated homolog 2)
- ACTL8 (actin like 8)
- ZNF783 (zinc finger protein 783)
- FBXL15 (F-box and leucine rich repeat protein 15)
- CALU (calumenin)
- ZNF787 (zinc finger protein 787)
- HNRNPL (heterogeneous nuclear ribonucleoprotein L)
- CCHCR1 (coiled-coil alpha-helical rod protein 1)
- SOX11 (SRY-box transcription factor 11)
- POLE2 (DNA polymerase epsilon 2, accessory subunit)
- FKBP4 (FKBP prolyl isomerase 4)
- SPEN (spen family transcriptional repressor)
- TARBP1 (tRNA guanosine 2 -O-methyltransferase TARBP1)
- FAM149B1 (family with sequence similarity 149 member B1)
- AJAP1 (adherens junctions associated protein 1)
- GNPDA1 (glucosamine-6-phosphate deaminase 1)
- TPI1 (triosephosphate isomerase 1)
- AOX1 (aldehyde oxidase 1)
- AP1M2 (adaptor related protein complex 1 subunit mu 2)
- HLF (HLF transcription factor, PAR bZIP family member)
- CRHR2 (corticotropin releasing hormone receptor 2)
- ZNHIT6 (zinc finger HIT-type containing 6)
- ZNHIT2 (zinc finger HIT-type containing 2)
- ZNF79 (zinc finger protein 79)
- KNOP1 (lysine rich nucleolar protein 1)
- MAN2B1 (mannosidase alpha class 2B member 1)
- CD6 (CD6 molecule)
- KEAP1 (kelch like ECH associated protein 1)
- TBC1D31 (TBC1 domain family member 31)
- ZNHIT3 (zinc finger HIT-type containing 3)
- CCL5 (C-C motif chemokine ligand 5)
- ST3GAL5 (ST3 beta-galactoside alpha-2,3-sialyltransferase 5)
- GAR1 (GAR1 ribonucleoprotein)
- OXA1L (OXA1L mitochondrial inner membrane insertase)
- GSDME (gasdermin E)
- SUB1 (SUB1 regulator of transcription)
- CBR3 (carbonyl reductase 3)
- IGFBP1 (insulin like growth factor binding protein 1)
- DLGAP4 (DLG associated protein 4)
- CD320 (CD320 molecule)
- FAT1 (FAT atypical cadherin 1)
- BLMH (bleomycin hydrolase)
- GRB10 (growth factor receptor bound protein 10)
- TJP1 (tight junction protein 1)
- EHMT1 (euchromatic histone lysine methyltransferase 1)
- SMC4 (structural maintenance of chromosomes 4)
- AP3S2 (adaptor related protein complex 3 subunit sigma 2)
- RPAIN (RPA interacting protein)
